# CPC013 HEPG2 6H-c3393m50-10.0

Organism: Homo sapiens
Source: Enrichr library LINCS L1000 Chem Pert
Set type: genes differentially expressed after treatment with a drug or compound
Resource: https://clue.io/

Up-regulated or higher (77):
- COCH (cochlin)
- IMPG1 (interphotoreceptor matrix proteoglycan 1)
- PPP1R7 (protein phosphatase 1 regulatory subunit 7)
- CASP10 (caspase 10)
- IL16 (interleukin 16)
- KCNQ2 (potassium voltage-gated channel subfamily Q member 2)
- STUM (stum, mechanosensory transduction mediator homolog)
- ELOC (elongin C)
- ERG (ETS transcription factor ERG)
- ASMT (acetylserotonin O-methyltransferase)
- ARTN (artemin)
- ZNF787 (zinc finger protein 787)
- CD55 (CD55 molecule (Cromer blood group))
- LILRA2 (leukocyte immunoglobulin like receptor A2)
- EPB41L1 (erythrocyte membrane protein band 4.1 like 1)
- FAM234B (family with sequence similarity 234 member B)
- RETSAT (retinol saturase)
- PMPCA (peptidase, mitochondrial processing subunit alpha)
- ECPAS (Ecm29 proteasome adaptor and scaffold)
- HOXB8 (homeobox B8)
- MSX1 (msh homeobox 1)
- CLN5 (CLN5 lysosomal BMP synthase)
- NR2F6 (nuclear receptor subfamily 2 group F member 6)
- TBC1D9 (TBC1 domain family member 9)
- PPID (peptidylprolyl isomerase D)
- TAF1D (TATA-box binding protein associated factor, RNA polymerase I subunit D)
- ITGB3 (integrin subunit beta 3)
- RARB (retinoic acid receptor beta)
- ST3GAL6 (ST3 beta-galactoside alpha-2,3-sialyltransferase 6)
- DDX27 (DEAD-box helicase 27)
- ITGA8 (integrin subunit alpha 8)
- SPICE1 (spindle and centriole associated protein 1)
- IL15 (interleukin 15)
- MAPRE3 (microtubule associated protein RP/EB family member 3)
- ZNHIT3 (zinc finger HIT-type containing 3)
- ALMS1 (ALMS1 centrosome and basal body associated protein)
- ETAA1 (ETAA1 activator of ATR kinase)
- DPT (dermatopontin)
- ACTL6B (actin like 6B)
- HEMK1 (HemK methyltransferase 1, mitochondrial release factors N(5)-glutamine)
- KRT84 (keratin 84)
- IGF2R (insulin like growth factor 2 receptor)
- NPBWR2 (neuropeptides B and W receptor 2)
- EID1 (EP300 interacting inhibitor of differentiation 1)
- NPAS1 (neuronal PAS domain protein 1)
- UTP25 (UTP25 small subunit processome component)
- HBB (hemoglobin subunit beta)
- KRT5 (keratin 5)
- ZNF512B (zinc finger protein 512B)
- TEDC2 (tubulin epsilon and delta complex 2)
- PTMA (prothymosin alpha)
- COPZ1 (coat protein complex I subunit zeta 1)
- NR3C1 (nuclear receptor subfamily 3 group C member 1)
- CD68 (CD68 molecule)
- DIMT1 (DIM1 rRNA methyltransferase and ribosome maturation factor)
- IGFALS (insulin like growth factor binding protein acid labile subunit)
- AK2 (adenylate kinase 2)
- GPRASP3 (G protein-coupled receptor associated sorting protein family member 3)
- AKR1C1 (aldo-keto reductase family 1 member C1)
- KAZN (kazrin, periplakin interacting protein)
- LOX (lysyl oxidase)
- PHC1 (polyhomeotic homolog 1)
- NRF1 (nuclear respiratory factor 1)
- GYG2 (glycogenin 2)
- NEU2 (neuraminidase 2)
- PNLIPRP2 (pancreatic lipase related protein 2 (gene/pseudogene))
- EPS8 (EGFR pathway substrate 8, signaling adaptor)
- IFNA2 (interferon alpha 2)
- CLOCK (clock circadian regulator)
- NR3C2 (nuclear receptor subfamily 3 group C member 2)
- TGFB2 (transforming growth factor beta 2)
- PMP22 (peripheral myelin protein 22)
- YWHAH-AS1 (YWHAH antisense RNA 1)
- CNNM3 (cyclin and CBS domain divalent metal cation transport mediator 3)
- ANK2 (ankyrin 2)
- GAPDH (glyceraldehyde-3-phosphate dehydrogenase)
- EPS8L1 (EPS8 signaling adaptor L1)

Down-regulated or lower (73):
ACO2, ADAM22, AGFG1, ANKRA2, ANKRD36BP2, AP3S2, AQP4, ATP8B4, BAD, BEX4, C5, C6orf120, CALM3, CARMIL1, CASP3, CBR3, CCHCR1, CCL5, CCND3, CENPC, CLDN11, CNIH1, CREBL2, CTF1, CTRL,
CYLD, CYP4A11, DAG1, DAXX, DMAC2L, DNALI1, DPY19L2P2, EED, EGFR, EML3, ENTREP3, FBXL12, FTCD, GMFB, GNAS, GRIK1, HDGFL3, HIF1AN, HR, HROB, HSPH1, IARS2, ICAM3, IGHM, JADE2,
JMJD6, JPT2, KLHL21, MAP2K5, MELK, MMP1, NNT, PLXNA1, PSMD2, RBKS, RFPL2, RPN1, SKIC2, SLC22A1, SLC29A1, SMNDC1, SPAG7, SSTR3, STAT1, TDRD3, TLCD3A, TMEM97, TP53BP1
